CPC006 A375 24H-ingenol 3, 20-dibenzoate-10.0
Homo sapiens, Enrichr library LINCS L1000 Chem Pert

Set type: genes differentially expressed after treatment with a drug or compound
Resource: https://clue.io/

Up-regulated or higher (42):
- ADAM10 (ADAM metallopeptidase domain 10)
- ALG12 (ALG12 alpha-1,6-mannosyltransferase)
- ANKMY1 (ankyrin repeat and MYND domain containing 1)
- APOB (apolipoprotein B)
- APOE (apolipoprotein E)
- AQP1 (aquaporin 1 (Colton blood group))
- ARHGEF3 (Rho guanine nucleotide exchange factor 3)
- ATAD2 (ATPase family AAA domain containing 2)
- ATP2A3 (ATPase sarcoplasmic/endoplasmic reticulum Ca2+ transporting 3)
- BCL7A (BAF chromatin remodeling complex subunit BCL7A)
- BRD3OS (BRD3 opposite strand)
- CAPN10 (calpain 10)
- CCND1 (cyclin D1)
- CCR9 (C-C motif chemokine receptor 9)
- CD40 (CD40 molecule)
- CDHR1 (cadherin related family member 1)
- CGGBP1 (CGG triplet repeat binding protein 1)
- CHRNG (cholinergic receptor nicotinic gamma subunit)
- CNMD (chondromodulin)
- CTBP2 (C-terminal binding protein 2)
- CYP2J2 (cytochrome P450 family 2 subfamily J member 2)
- DBH (dopamine beta-hydroxylase)
- ERAP1 (endoplasmic reticulum aminopeptidase 1)
- ERLIN1 (ER lipid raft associated 1)
- HLF (HLF transcription factor, PAR bZIP family member)
- JPT2 (Jupiter microtubule associated homolog 2)
- LAMB4 (laminin subunit beta 4)
- LEPR (leptin receptor)
- LILRB3 (leukocyte immunoglobulin like receptor B3)
- MOCS2 (molybdenum cofactor synthesis 2)
- MTCL1 (microtubule crosslinking factor 1)
- MTERF3 (mitochondrial transcription termination factor 3)
- NUDT2 (nudix hydrolase 2)
- NUP62 (nucleoporin 62)
- PLK1 (polo like kinase 1)
- PPFIBP2 (PPFIB scaffold protein 2)
- PTPN22 (protein tyrosine phosphatase non-receptor type 22)
- SMC1A (structural maintenance of chromosomes 1A)
- TALDO1 (transaldolase 1)
- TANC2 (tetratricopeptide repeat, ankyrin repeat and coiled-coil containing 2)
- TM2D3 (TM2 domain containing 3)
- TMEM38B (transmembrane protein 38B)

Down-regulated or lower (20):
- ADAMTS7 (ADAM metallopeptidase with thrombospondin type 1 motif 7)
- ARID1A (AT-rich interaction domain 1A)
- ATP6V1C1 (ATPase H+ transporting V1 subunit C1)
- BCR (BCR activator of RhoGEF and GTPase)
- CASKIN2 (CASK interacting protein 2)
- CDK10 (cyclin dependent kinase 10)
- CDK16 (cyclin dependent kinase 16)
- CEP57 (centrosomal protein 57)
- COCH (cochlin)
- DLD (dihydrolipoamide dehydrogenase)
- DPT (dermatopontin)
- ECEL1 (endothelin converting enzyme like 1)
- FPGS (folylpolyglutamate synthase)
- HDGFL3 (HDGF like 3)
- HGD (homogentisate 1,2-dioxygenase)
- IGF1R (insulin like growth factor 1 receptor)
- KATNA1 (katanin catalytic subunit A1)
- KCNN2 (potassium calcium-activated channel subfamily N member 2)
- KRTAP9-9 (keratin associated protein 9-9)
- NGRN (neugrin, neurite outgrowth associated)
